Organism: Homo sapiens
Source: Enrichr library Sciplex Drug Perturbation Signatures 2025
Set type: genes differentially expressed after treatment with a drug or compound
Resource: https://jaspar.elixir.no/

Up-regulated or higher (499):
AAGAB, AAK1, AATF, ABL1, ACBD3, ACTN4, ADCY1, ADCY9, ADGRL1, ADRM1, AFF1, AHNAK, AKR1B10, ALCAM, ALMS1, AMBRA1, ANAPC11, AP1G1, AP2S1, AP3B1, ARID2, ASTN2, ATF7IP, ATL2, ATMIN,
ATP1B1, ATP5F1B, ATP6AP2, ATP6V0B, ATP6V0D1, ATRX, ATXN1, B4GALT1, BCAS2, BCAS3, BLTP2, BMAL2, BMPR2, BRCA1, CALCR, CALU, CAND1, CAPZA2, CAPZB, CCAR1, CCDC117, CCND1, CCSER1, CD151, CD9,
CDC37, CDC73, CENPI, CENPP, CEP152, CEP95, CERS6, CFAP161, CHD1L, CHLSN, CHURC1, CIP2A, CLASP2, CLIC4, CLIP1, CLNS1A, CLU, CMSS1, CNKSR3, CNNM2, CNNM4, CNOT10, COA1, COG5, COG8,
COX5B, CPSF1, CREB1, CRK, CSNK1G3, CST3, CTBP2, CTCF, CTNNA1, CTSD, CUX1, CXXC5, CYBC1, DCAF11, DCAF6, DENND1A, DENND4C, DEPDC5, DFFA, DGCR2, DGKE, DIAPH2, DIDO1, DLG1, DNAJC21,
DNAJC5, DNAJC7, DNASE2, DNMBP, DPP8, DST, DTNA, DUSP4, E2F6, ECHS1, ECI1, EEF1A2, EEIG1, EIF3B, EIF4G3, ELOB, ELOF1, ELOVL2, ELP4, EMP2, EPB41L5, EPHA6, ERBB4, ERN1, ERRFI1,
ESR1, ETF1, ETNK1, EXT1, FAM107B, FBXO34, FBXO46, FBXW7, FDFT1, FERMT2, FGF12, FKBP4, FLNB, FNBP1, FNIP1, FZR1, GAN, GATA3, GGA3, GIPC1, GLCCI1, GMDS, GNAS, GNB1, GNG12,
GPHN, GPRC5A, GREB1L, GRHL2, GSPT1, GYS1, H1-10, H2AZ2, H2BC5, H2BC8, H3C4, H4C3, HEATR5B, HEATR6, HECTD1, HECTD2, HECW2, HIF1A, HIPK2, HNRNPL, HOOK2, HOOK3, HS2ST1, HS3ST3A1, HS3ST5,
HSPA9, HSPB1, ICA1, ID2, IDI1, IGFBP4, IGFBP5, INHBA, INSIG1, INTS3, INTS9, ITGAV, JAK1, JAK2, JARID2, JMY, KANSL1, KAZN, KDM5A, KLHL13, KNTC1, KPNA4, KPNB1, KRT18, KRT19,
KRT8, LAMTOR1, LARGE1, LARP1, LARS1, LATS2, LGALS12, LGALS3, LIMD1, LIMS1, LITAF, LOC112694756, LONP2, LPP, LRP10, LTBP1, LURAP1L, MACROD2, MAN1A1, MANBA, MAP3K14, MAP3K3, MARVELD3, MBNL1, MBTD1,
MDGA2, MDM2, MED13, MFSD1, MIB1, MORF4L1, MPDU1, MPP7, MSMB, MTREX, MYBL2, MYH9, MYO1E, MYO5B, MYO9A, NAA25, NCAM2, NCKAP1, NCOA3, NDRG3, NDUFA13, NDUFB2, NDUFB4, NDUFS5, NDUFS8,
NECTIN2, NEK7, NOL10, NOS1AP, NPLOC4, NR2F2, NRCAM, NRG3, NSUN4, NUCKS1, NUFIP2, NUP210L, NXNL2, OGT, OSBPL8, OTUD7B, PAPOLA, PARD3B, PAWR, PBX3, PCBD2, PCDHB16, PDE6D, PDE8A, PGK1,
PGR, PHACTR2, PHB2, PHC3, PHLPP1, PHLPP2, PICALM, PIGT, PIK3R1, PIP5K1A, PJA2, PKM, PKN2, PLCB4, PLEKHG2, PLIN3, POLK, POLR2A, POLR2B, POLR2J, PPDPF, PPFIA1, PPIB, PPM1D, PPP1R12B,
PPP2R2A, PPP4C, PRDM10, PRDX5, PRKAR1A, PRKDC, PROC, PRPF8, PRSS23, PSMB5, PSPC1, PTGFRN, PTPRG, QPCTL, R3HDM1, RABEP1, RABGAP1, RABGAP1L, RAD23A, RAD23B, RALGAPB, RANBP2, RANBP9, RAP2C, RAPH1,
RASA2, RASSF3, RBM15, RBM47, RBM5, RBPJ, RDX, REEP3, RERE, RFX1, RHBDD3, RHOD, RHPN2, RMND1, RMND5A, RNASE12, RNF24, RNPS1, RPL12, RPL32, RPL36, RPL37, RPL7L1, RPRD2, RPS15,
RPS19, RPS3, RPS5, RPS6KA2, RPS8, RPSA, RRM2B, RSL24D1, RSRC1, RTN4, RUNDC1, S100A10, SANBR, SAP130, SCUBE2, SDC4, SEC14L1, SELENOI, SENP5, SERBP1, SERF2, SERINC5, SESTD1, SFXN2, SGCG,
SGMS1, SH3BGRL, SH3BGRL3, SH3BP5, SH3KBP1, SIPA1L1, SKP1, SLC19A2, SLC2A4RG, SLC38A1, SLC49A4, SLC6A14, SLC6A9, SLC7A6, SMARCA4, SMG5, SMIM14, SMIM44, SMYD3, SNX14, SNX29, SNX4, SNX9, SOAT1, SPAG1,
SPAST, SPG7, SPIRE1, SPTSSB, SRRM2, ST3GAL2, ST7L, STARD10, STARD13, STK4, STT3B, SUFU, SUGP2, SULF2, SULT2B1, SUMO2, SUPT16H, SUPT3H, SYNCRIP, TAGLN2, TAOK1, TAOK3, TASOR2, TBC1D9, TBL1XR1,
TBX2, TCF20, TCF25, TESK2, THADA, THBS1, THRAP3, THRB, TIMP3, TLE5, TLK2, TMED10, TMEM170A, TMEM44, TMEM87B, TMTC2, TNKS2, TNPO3, TNRC18, TNRC6A, TPM1, TPM4, TRIM37, TRMT2B, TRPC4AP,
TSC22D2, TSPAN15, TTBK2, TTC1, TTC21B, TUBA1A, TUBA1B, TUBB4B, TUBD1, TXNIP, UBA2, UBA6, UBE2E1, UBE4B, UBL4A, UBN1, UBTF, UBXN4, UGCG, UGDH, UPF3B, USP32, USP8, USP9X, VAV3,
VCF1, VMP1, VPS13A, VPS72, VRK1, WDR33, WDR62, WWP1, XPC, XPR1, YWHAZ, ZBTB2, ZBTB4, ZCCHC14, ZCCHC7, ZFHX3, ZFPL1, ZFR, ZMYND11, ZNF217, ZNF652, ZNF706, ZNF800, ZNF804B

Down-regulated or lower (500):
ABCA12, ABCA5, ABL2, ABR, ACBD6, ADAM10, ADAR, ADIPOR2, ADNP, AGAP1, AGO3, AGR2, AIG1, AK1, AKAP10, AKAP9, ANAPC5, ANK3, ANKFY1, ANKRD11, ANKS1B, AOPEP, APBB2, APPBP2, AREG,
ARFGEF1, ARFIP1, ARHGAP35, ARHGAP5, ARID1B, ARL15, ARMC9, ARSG, ASXL1, ATP11C, ATP2A2, ATP2B1, ATP9A, ATRAID, ATXN3, AVL9, BAZ1A, BAZ1B, BAZ2A, BCL9L, BDP1, BIRC6, BLTP3A, BMP7, BRAF,
BRCA2, BRD4, BRI3BP, BRIP1, BST2, BTBD9, C1QBP, CALR, CAMK2G, CAMKMT, CANX, CCDC125, CDC42BPB, CDC42SE2, CDV3, CENPF, CFDP1, CHD1, CLASP1, CLDN3, CLSTN1, COBLL1, COG4, COL4A5, COP1,
CORO1B, COX8A, CRTC3, CRYBG1, CSDE1, CTNND2, CYB561, CYRIB, DAND5, DCAKD, DDX24, DDX27, DDX6, DGKH, DHX15, DLGAP5, DNAAF9, DNAJB14, DOCK1, DPEP2, DSPP, DSTN, DYNC1H1, ECE1, EHMT1,
EID1, EIF2AK2, ELP2, ENO1, ENOSF1, ENPP1, EPB41L2, EPHA4, ERBB3, ERC2, ERGIC1, ESF1, ETFA, EVL, EXOC6B, FAM168B, FAM234A, FANCC, FER, FGF13, FLNA, FOXK1, FOXN2, FOXO3, FRYL,
FUS, FUT8, GALNT10, GAPDH, GAREM1, GFRA1, GLRX3, GLYR1, GNA12, GOLGA4, GOLGB1, GOLPH3, GPATCH8, GPR137C, GRN, GSE1, GTF3C1, GTF3C2, H3-3B, HACD3, HADHA, HELZ2, HERC2, HERC6, HEXA,
HIBADH, HID1, HIP1, HLCS, HMCN1, HNRNPC, HNRNPD, HNRNPF, HNRNPH1, HNRNPK, HNRNPR, HSP90AA1, HSP90AB1, HSP90B1, IFI27, IFI6, IFITM3, IGF1R, IQGAP1, IREB2, IRX3, ISG15, IST1, ITGB4, ITPA,
JMJD1C, KCTD3, KDM3B, KIAA0319L, KIAA1958, KIF11, KIF20B, KIF3B, KLHL42, KLHL5, KMT2C, KMT5B, KPNA2, KRT80, KTN1, KYNU, LAMP2, LDAH, LDLRAD4, LGALS3BP, LLGL2, LMNA, LNPEP, LRCH1, LRCH3,
LRP1B, LRPPRC, LRRC20, LUZP1, MACF1, MAGT1, MAML3, MAP3K20, MAPK6, MARCHF5, MARK3, MB21D2, MDM4, MDN1, MED13L, METTL15, MGAT5, MGMT, MGP, MICU2, MIDN, MKLN1, MLPH, MRPS27, MRTFB,
MTA3, MUC1, MYO16, MYO1B, MYO5C, N4BP1, NAA16, NACC1, NADSYN1, NASP, NBEAL1, NBPF10, NCOA2, NDUFAF6, NEBL, NECAB1, NHP2, NHS, NHSL1, NIBAN2, NIN, NOP58, NPAS3, NPRL3, NRP1,
NSD1, NSMCE2, NT5C2, NT5DC1, NUDCD1, NUMB, NUP107, NUP155, NUP210, NUP62, NVL, OAS3, OGA, OPA3, P4HA1, PABPC1, PAICS, PAK4, PAN3, PAPSS2, PARP14, PATJ, PATZ1, PBX1, PCDH7,
PCED1B, PCLO, PCM1, PCSK6, PDE7A, PDLIM5, PDS5A, PDSS2, PDXK, PFDN4, PHACTR4, PHB1, PHF14, PHYKPL, PIAS1, PIGL, PIK3CB, PIP4K2A, PITPNC1, PKIB, PKP4, PLCB1, PLEC, PLEKHA7, PLOD1,
PLXDC2, PMP22, PMPCA, POLR1A, POTEF, PPCDC, PPM1E, PPM1G, PPM1H, PPP1R12A, PPP2R5C, PPP3CA, PPP4R3B, PPP6R3, PRKAR1B, PRKAR2A, PRKD2, PRLR, PRR11, PRR14L, PRRC2B, PSD3, PSMD7, PSMF1, PTBP2,
PTGES3, PTK2, PTPN4, PTPN9, PTPRA, PTPRK, PTTG1IP, PXDN, R3HDM2, RAB25, RACK1, RAD51B, RAD51C, RAD9A, RALGAPA2, RALGPS1, RANBP17, RANGAP1, RAVER1, RBL2, RBM39, RC3H2, REV3L, RGS3, RHOA,
RIGI, RNF121, RNF130, RNF149, RNF213, RNGTT, RPL15, RPL18, RPL30, RPL34, RPL35, RPL8, RPLP0, RPLP1, RPLP2, RPN1, RPN2, RPRD1A, RPS15A, RPS18, RPS29, RPS6, RPS6KA5, RPS9, RSF1,
RTN4RL1, RUNX1, SAMD4A, SAMD9, SAP30BP, SATB2, SBNO1, SCARB2, SEMA3C, SEPTIN9, SETDB1, SFTPA2, SHANK2, SHISA9, SHTN1, SIPA1L3, SKA2, SLC11A2, SLC16A6, SLC27A2, SLC38A12, SLC6A4, SLC7A1, SLC7A2, SLC9A7,
SLF2, SLX4IP, SMG1, SMG6, SMG7, SNX6, SON, SOX4, SP100, SPATS2L, SPIDR, SPTBN1, SPTLC2, SRBD1, SREK1, SRMS, SSBP2, SSR1, SSR2, STAT1, STAT3, STK24, STK39, SUCLG2, SULF1,
SVIL, SYAP1, SYNE2, SYT1, TAF2, TANC2, TATDN1, TBC1D1, TBC1D9B, TCF7L1, TCF7L2, TET2, TEX10, TFDP2, TFF1, TGFB2, TGOLN2, THSD4, TIAM1, TICRR, TM7SF3, TMEM150C, TMEM209, TMEM245, TNRC6B,
TNRC6C, TOMM20, TOP1, TPD52, TPM3, TPR, TRAPPC12, TRIM33, TRIM56, TRIO, TRPS1, TSG101, UBB, UBC, UBE2E2, UBE2K, UBE2R2, UBE3C, UMPS, UNC45A, USP3, UTRN, VAV2, VIRMA, VKORC1L1,
VPS35L, VPS53, VSIG10, WDHD1, WDR4, WDR73, WSB1, WWC1, XPO1, XRCC3, XRN2, ZBTB37, ZBTB7A, ZC3HAV1, ZFAND3, ZFP36L2, ZHX2, ZKSCAN1, ZMPSTE24, ZMYND8, ZNF148, ZNF292, ZNF33A, ZNF609, ZNFX1

Gene set: MCF7 TOFACITINIB 100NM 24H
